Organism: Homo sapiens
Source: BioGRID ORCS
Library: Human CRISPR Library v.1.1 (CRISPRn, knockout, Cas9)
Format: Pool, negative selection
Genes scored: 17995
Analysis: BAGEL
Hit criterion: Score.1 (Bayes Factor) > 0.0
Study: Behan FM (2019), PMID 30971826

Hits (1918):
GINS1 SUPT5H PCBP1 WDR1 RPLP2 SRSF1 METTL16 TUBGCP3 BRF2 RHEB FARSB DBR1 PSMC4 MYC DDX54 TUBGCP5 SPC24 EIF3A ORC6 POLR3B INCENP YRDC YBX1 YARS1 XAB2
WEE1 WDR77 WDR33 VPS25 VCP UBTF UBR4 UBL5 UBE2I UBA52 POLR1F TOP2A TONSL THOC2 TCP1 TBC1D3F SS18L2 SRSF3 SRSF2 SRP54 SNW1 SNUPN SNRPG SNRPF SNRPE
SNRPD3 SNRPD1 SNRPA1 SMU1 SMC4 SF3B5 SF3B3 SF3B6 SF3A3 SF1 SEC13 SBDS SARS1 SACM1L RUVBL2 RTF2 RRM1 RPSA RPS8 RPS7 RPS3 RPS28 RPS27A RPS23 RPS21
RPS20 RPS19 RPS16 RPS15A RPS15 RPS12 RPLP1 RPL8 RPL7A RPL7 RPL5 RPL38 RPL37A RPL36A RPL36 RPL34 RPL32 RPL31 RPL30 RPL3 RPL27A RPL26 RPL23A RPL23 RPL19
RPL18A RPL17 RPL15 RPL13 RPL12 RPL11 RPA3 RGPD6 RCC1 RBMX RAN RAD51 QARS1 PUF60 PSMG4 PSMD12 PSMD11 PSMB4 PSMB3 PSMB2 PSMA7 PSMA6 PSMA3 PSMA2 PRPF38A
PRPF19 PRMT5 PRELID1 PRC1 PPWD1 POLR3A POLR2K POLR2B POLR2A POLD1 PKMYT1 PHF5A PHB2 PHB1 NUTF2 NUF2 NUBP1 NSF NPIPA5 SNU13 NDUFC2-KCTD14 NCBP1 NAT10 CIAO3 NAA50
MFN2 MFAP1 MED6 MED30 MED14 MED11 MDN1 MAK16 MAD2L1 LUC7L3 LSM5 LSM3 LMNA LCE1E KIF23 KIF11 IMP3 IARS1 HSPA9 H2BC15 H2BC7 HAUS6 HAUS1 GTPBP4 GTF2A2
GPX4 GPN2 RACK1 FERMT2 FAU FAM86B1 ESPL1 EIF6 EIF5A EIF4E EIF4A3 EIF4A1 EIF3B EFTUD2 EEF2 EEF1A1 DTL DNM2 DKC1 DHDDS DDB1 DARS1 DAD1 CTDP1 CSE1L
CRNKL1 CPSF3 COPB2 CHMP4B CHMP2A CDK1 CDC7 CDC27 CCT3 CCNK YJU2 SPOUT1 BIRC5 BCL2L2-PABPN1 BANF1 AURKB ARL2 ARIH1 ANKLE2 ANAPC10 ALG2 ALG1L1P ABCE1 SEC61A1 CKAP5
COPB1 RACGAP1 RPL13A TICRR MED4 HNRNPK SOD1 PLK1 XRCC6 EFL1 ATP6V1A RPS11 CARS1 H2BC3 PSMD3 GINS2 VARS1 COPS5 TRMT112 RRN3 POP1 AARS1 HSPA8 HMGCS1 ERH
DDX21 TSLIG1 SPC25 DYNC1I2 INTS9 RPP38 CDT1 POP5 DDX56 ATP6V0C PMPCB DHX37 SNAPC5 RCL1 H2AC14 CDC16 USP17L5 POTEM AMY1B RRS1 SF3B2 PRIM1 ECD CCT8 MAT2A
PMPCA PDCD7 MED26 BUB3 PMF1 PPIAL4G ELAC2 PSMC3 PNO1 POLR2F PCNA HAUS5 TRAPPC1 SRP19 SF3B4 EIF2B2 NCBP2 TRMT5 ATP5F1B RSL24D1 SART3 RANGAP1 SKIC8 CTDNEP1 CCNA2
HYPK TRAPPC3 TOP3A NSL1 GSPT1 TIMM13 SNAPC3 DHX9 LETM1 VPS28 PRELID3B TRAPPC8 GOSR2 NOP58 CDK7 LAS1L TBCB PPAN PRMT1 UTP6 NAPG CPSF2 SRSF7 PRPF8 MCM2
SSU72 NOB1 PSMA1 GINS4 CRKL NOP16 ERCC3 SUPT16H PSMD6 RPA2 PAK1IP1 CENPM RBM14 DHX8 KIN SDE2 NUP88 DDX47 POLR2G POLR2C NIFK MED28 CHMP6 ACTR10 U2AF1
SNRPD2 SSRP1 PES1 TTC27 RPL24 DONSON EPRS1 MED18 KANSL2 CDC23 NOP56 KARS1 RAC1 EIF2B5 NPLOC4 COPS2 WDR18 GTF2B UXT CTCF EIF3F ZBTB35 TPX2 RPP21 ISCU
ATP5F1A NELFCD AQR RPL10A CIAO2B RPS5 POLR2L POLR1B ALG1 RBM17 UTP4 SUPT6H DDX20 CCT6A CDC6 TSR1 DDX49 IGBP1 NARS1 RPS18 NUP160 WDR43 LYRM4 HINFP SRBD1
TUBGCP4 MARS1 NELFA ELP5 WDR75 ZWINT HEATR1 ELOC NUP93 RPLP0 TAF1B LSM4 CDK9 ZNHIT2 TIMM9 NCAPG POLR3H KRTAP5-10 PSMB5 WDHD1 PRPF31 NAPA NAA15 RPS24 UTP25
KRR1 HAUS4 EIF2S3 NRDE2 USPL1 SAE1 SNRNP25 NIP7 ZPR1 TIMM10 CLP1 PPIL2 CHCHD4 PRPF4 CDC42 ABCB7 RPL6 EXOSC2 ELP4 UFD1 EIF3I TANGO6 WDR3 EXOSC6 EXOSC3
VPS18 RINT1 RFC5 NUP133 DDOST USP5 CDC37 TUBGCP6 LONP1 SYMPK PAFAH1B1 FCF1 MYH9 POLR2E INTS11 TRNT1 BUD23 MED17 OGT NUP85 USP39 MCM4 NHLRC2 GTF2E2 PCF11
NUP155 COPE MZT1 SKP1 EIF3D GRPEL1 TBCD ATP6V1C1 GPKOW CHEK1 NOP14 HSCB ANAPC2 SPDL1 ATP5F1D LTO1 BMS1 PPP1R12A U2AF2 DIMT1 PPP1R8 GPN1 OSGEP PNN MT1E
DUT MTBP RIOK1 ELP2 ATP6V1B2 KAT8 CNOT3 COPZ1 PLGLB2 CEBPZ NUDT21 RPS13 MPHOSPH10 CSNK1A1 DHX15 RPS14 HSPE1 EIF1 GGPS1 PSMG3 POLA2 VRK1 GNL3 RPL4 DPH3
RIOK2 EIF2B4 ATR RRM2 DMAP1 CFAP298 CCNH TUT1 PRPF38B CDC45 GAK PSMB7 COPA NVL NRF1 ALG11 PSMA5 HAUS7 CSTF3 GMPPB SEH1L RPA1 POLR2D EXOSC4 ACTB
KNL1 RPL28 PDPK1 PSMA4 PCID2 MRPL34 TOMM22 IPO13 LSM7 SNRPB CLNS1A RHOQ MCM6 GRB2 VIRMA LSM2 LSG1 CCT4 COPG1 ATP6V0D1 ATP5PB ELP3 GTF3C5 VDAC1 SMC2
PWP2 MED22 CDC123 TRIM37 INTS7 NEDD8 TSG101 LARS1 AAMP FARSA RRP1 BUD31 TSR2 RFC4 NDUFB9 LTV1 SNAPC4 BCAS2 TARS1 MED31 SPCS2 CDC20 POLR3C PCBP2 ACIN1
GOLGA6A PDRG1 CCT7 ALG14 GGTLC2 NUP214 PSMD4 EIF1AD GARS1 RPL14 PSMC6 HAUS2 UTP20 TP53RK URI1 MTOR MCM5 RPF2 HAUS3 INTS4 PMF1-BGLAP PSMB1 RPL18 TXNL4A UROD
SPCS3 SNAPC2 RUVBL1 RPS9 PPP1CB POLR1C DDX10 ZNG1A USP10 POMP NRBP1 FOXK1 SNAPC1 CCT2 NDC1 ABT1 SF3A2 PWP1 TARDBP NMD3 DYNLRB1 PSMD14 WARS1 PSMD13 NEDD1
PAM16 PSMD2 KCMF1 TUBGCP2 HNRNPL DDX59 NUCLEOLIN UPF2 CHAF1A ELP1 DNAJC11 FBXO5 GPS1 TRAPPC11 AFG3L2 SNRNP200 IPPK MTREX NOL9 EXOSC7 SAMM50 SNRNP27 CDC5L RNF113A RPS6
RNMT MED27 TUBB CSNK2B DNAJA3 DDX18 KIF18A CENPC OSBP WDR36 NUS1 POLR2I GTF2E1 TOPBP1 UFC1 U2SURP TFIP11 CPSF6 EIF3CL CENPK TUBA1B ILF3 CENPN CTU1 TIMELESS
AFG2B ANAPC1 RBBP4 ELL POLR1H THOC5 EXOSC9 NKAP PTPN11 SDAD1 RPL27 RSL1D1 SPRTN RNPC3 KPNB1 UBA5 SKA1 LSM11 UBA2 RFC3 SAP18 NELFB ACTR2 TUBG1 CRCP
NOC2L XRCC5 H2BC9 H2BC4 WDR70 NOL6 EIF2B3 NGDN CWC22 RRP7A SCFD1 DGCR8 PTK2 UBA1 MED21 CDC73 RRAGC UPF1 ATP2A2 NLE1 CDK2 HCFC1 GTF2F2 ZBTB11 RRP9
FNTB C19orf53 ARPC4 SUPV3L1 DSN1 EIF2S1 RPL35A THOC3 RPAP1 UTP15 PHAX RMP64 SEC61G ZNF407 DYNC1H1 LAMTOR3 SNF8 PPP2R1A HARS1 SON CDK6 ATP6V1G1 INTS10 HNRNPH1 AKIRIN2
CENPW GTF2F1 TXN MAGOH TTC1 ETF1 ITPK1 BOP1 SLU7 SMNDC1 HDAC3 SYS1 ARF4 GTF3C1 BRIX1 RABL2A TAF1C AK6 TAF1A PDCL TOMM40 DHX16 NUDC NOP10 PSMG2
NSA2 SNRNP35 MRGBP PRPF3 PRPF18 PNKP RPTOR EXOSC8 MARS2 RBM25 KRTAP4-11 INTS3 PGAM4 EIF3E CPSF1 PPIA TOP1 BRF1 PRAMEF6 NDUFB7 POLR2H TPT1 ARGLU1 RPL7L1 RPL21
NOP9 PPAN-P2RY11 POP4 DNM1L SLC39A7 ATP6V1E1 RPP30 SLC7A6OS XPO1 SF3B1 BPTF LIN52 DNAJC8 KIF4A GEMIN8 CHAF1B LCE2A HMGCR NOL10 MASTL DNAJC9 NOLC1 PFDN2 RPS10 RPF1
LPAR1 TAF1 TEX10 EXOC3 CFLAR IMP4 FBL MYBBP1A UBB PPIL1 THG1L COPS8 EIF5 YME1L1 SSB TTK PSMD1 CHERP HTATSF1 NOPCHAP1 ZNF207 RPS4X PDSS1 SAP30BP WDR12
NUP43 CDK11A MAD2L2 TUBA1C PPP1R11 MMS22L SENP6 PGGT1B NHP2 POLR1A PPP1R2 RBX1 MSTO1 RNGTT DDX24 EAPP INTS8 SCD PNPT1 SART1 GRWD1 NUP205 H2AC16 NDUFB3 UFL1
PPA1 GEMIN4 RTCB GTF2A1 SRP68 ARCN1 CHMP7 RBM19 LAMTOR2 MRPL57 KRTAP5-6 GBF1 RFC2 ATXN10 FDX2 GLRX5 CDC26 EIF3J INTS2 EBNA1BP2 IPO7 POLD3 RPS2 SF3A1 NPM1
UBA6 RPP25L THOC7 ARMC7 VMP1 TRAPPC5 RBBP6 TAF10 FNTA PLRG1 RNF4 EXOSC5 ILF2 POLE TIMM22 RABGGTB THOC1 RAMAC ESS2 DNTTIP2 XRN2 CEP192 NPAT ZNF830 TRAPPC2
AIRIM RPN1 CHORDC1 SMC1A OPA1 WDR55 SRRM1 TIMM29 SARS2 FIP1L1 DDX6 PIK3CB PELP1 DCTN5 CCT5 DCTN6 DDX27 POLR3F TERF1 MCM3 BCCIP ALYREF MEPCE RPP14 PISD
ORC1 ZC3H8 GEMIN5 SFSWAP EIF1AX POTEI POLR1E EAF1 PREB BUB1 MRPL43 ANAPC5 NUP54 RPS29 TFAM 729574 RPS25 ELOB NCAPD2 NAA20 MOCS3 SRPRA SRSF11 RAE1 SETD1A
SHOC2 SNRNP70 RICTOR ITGAV ABCF1 PRPF6 EIF3G FAM32A POLR3K MLST8 CUL3 ATP5MG MAX COX17 NOL7 ISY1 DAP3 H2AC15 NDUFS8 TBCE ISG20L2 CENPE EIF5AL1 STX18 COPS4
PLK4 PSMD7 CTR9 ALG10B SEPSECS HGS PSMC1 NDC80 PABPC1 COX7B CYFIP1 YAE1 PABPN1 DNAJC17 BNIP1 BCS1L GNL2 CDS2 DDX23 PGD KRTAP9-6 RBBP5 CCDC12 MCM3AP KRTAP5-11
RTF1 NDUFA8 RARS1 NDUFS2 PFN1 OIP5 SRP9 NACA LCE2B DICER1 BANP RSAD1 RRP15 RBM22 TMA16 TSC22D2 MAP3K7 IPO11 PRAMEF22 CINP BUB1B NDUFC2 INTS14 UTP11 LIMS3
PRP4K PPP2CA CLTC THAP5 EWSR1 H3-4 RMP24 HNRNPC RBM42 BIRC6 MED9 MCRS1 NAA10 SRCAP ANAPC4 TOMM20 H3C14 INTS6 USP8 ATP5PO PPP1R15B TMA7 POTEF ERVW-1 FASN
NAA38 IARS2 POLR3E WDR82 POLA1 EIF2S2 SLC35B1 TTI2 SYF2 HNRNPU RBMXL1 NOL11 RBBP8 NELFE RRAGA PFDN6 CCNB1 DHX36 POLD2 MED20 MET CCDC59 ZNF492 MRPS14 YARS2
SFPQ ATP6V1H PSMC2 SRF YTHDC1 EIF3L NDUFAB1 DEXI KRTAP9-4 TRRAP LGALS9 LAGE3 DNAAF10 CACTIN WDR5 SGO1 ATP5F1C TPRKB LSM10 RFC1 TMEM242 COX5B UTP18 ALG13 ENY2
SRP14 ZNF335 SMC6 SIN3A NDUFB1 RPL22 MAD2L1BP CIAPIN1 RNPS1 NDUFA9 LSM6 IDH3A GINS3 SKA2 INS MRPS21 NDUFA13 GTF2H2 DEFB103B URB1 LCE1F PTBP1 EXTL3 TM2D2 SRP72
NBPF4 NAA25 ACTR3 CDC25B LCE1A FXN DROSHA INTS5 SMC3 FOXF1 SMG5 RPAP3 NOM1 TRIM49D1 DHFR2 MRPL41 UBE2NL ECT2 DCTN3 TSEN2 FOSL1 TIMM44 ATP6V1D ZNF236 PSMG1
INTS15 RBM8A POTEG PTTG1 USP37 CRCT1 METAP1 POLE2 UQCRFS1 TAF12 POP7 WNK1 UQCRC1 NDUFAF6 MIS12 NAF1 TRIAP1 KIF14 ACACA POTEJ FSAF1 TAF2 BTF3 POM121C TIMMDC1
STRAP URB2 NBAS NDUFB6 MIS18BP1 DDA1 H3C1 UBC WDR74 VPS16 RPN2 COP1 TNPO3 RBM39 LIMS1 RABGGTA EIF3C SLBP H3C13 RPP40 ACTR1A RPL37 RBMX2 PSTK CCDC144A
INTS1 MST1 DUXA RAD51C DTYMK ZNG1C ACTL6A NDUFB4 LCE2C RPS19BP1 SPDYE1 LCE2D KRTAP4-8 HSPA5 KTI12 EIF3M WBP11 ZC3H13 RPL35 NDUFS1 SRRT CENPL CCDC158 NUBP2 DDX39B
PAXBP1 MTPAP SYVN1 TMEM183A MCM10 WDR25 TBL3 NUP62 MMS19 KRTAP4-2 EEF2KMT EEFSEC TELO2 TUFM SLC25A3 EIF3H KANSL1 H2AC17 MRPL16 FMC1-LUC7L2 ORC3 COQ4 FAM86C1P INTS13 SHQ1
DIS3 NOL8 PRPF40A MSL1 PPRC1 MRTO4 PYURF GPATCH1 SRPRB NCKAP1 MBTPS1 GEMIN2 SOCS3 KRT86 AATF VCY CDAN1 AGAP6 ZZZ3 BRI3 NFS1 GPR61 ZCCHC9 SNRNP40 NFYB
BACC1 GPN3 VPS4A NCF1 SMARCE1 PKN2 EIF4B ISCA1 HJURP MAGED4 UBAP1 NUP107 PPP1R14B FNBP4 H2BC8 NFE2L2 PSMD8 ETFRF1 MRPL10 MRPL55 H2BC11 SMG1 ATP5PF ORC4 TIPIN
NUP50 UBE2S GEMIN6 EIF1AY NDUFAF1 IMMT DDX41 YJU2B VCX2 TBCC YY1 GABPA UTP14A ECSIT TFB2M RPAP2 WTAP NDUFC1 ZNF593 DR1 SNRPC SUPT4H1 NDOR1 METTL17 CDC40
NUP35 MRPS10 GTF3C3 AURKA POLR1D CMC1 PYROXD1 TRAIP HNRNPM UQCRC2 MRPS26 CTU2 RUNX2 CCND1 GPHRA PITRM1 CRLS1 NISCH UQCRB ANAPC11 H2BC13 TLK2 BCLAF1 DCTN2 CELSR2
SMARCA5 HSPA13 ACTG1 COX5A UFM1 RDM1 ISCA2 CSH2 SRFBP1 MIX23 BET1 SLIRP DEFB114 LIN9 RNF20 AFG2A MCM7 ATP6V0B NDUFV1 PDCD11 CTNNBL1 CDIN1 ANKRD49 KCNJ9 ATP6AP2
GTF3A NUP153 CSTF1 HIGD2A COX20 NDUFS7 CDCA8 ANGPTL5 TGS1 OXA1L ARPC2 RFPL4AL1 CCNL1 TRAPPC13 MRPS2 INTS12 EGR2 GGTLC1 VPS13D NCAPD3 KRTAP21-1 MRPL46 NCAPH ING3 TOR1AIP2
COX4I1 LRPPRC TFDP1 AVPR1A REST QRSL1 ATP5ME DOHH MRPL17 COX16 IPO9 FTSJ3 KMT5B GJB3 MRPL37 TTC4 WDR24 ARID2 DDX46 GTF2H4 KIFBP METTL14 SEC16A CNOT1 SCO2
PRDM10 PDGFRB CCDC174 XPO5 SCG5 RGPD4 RASA4 ALDOC BYSL SMG7 CWC25 DBF4 SNRPB2 NSMCE2 VHL H2AC4 FOXM1 PPP1R7 PCYOX1L GAR1 RNF168 GATB PRAC1 DERL1 HIRA
INO80 PARN TAF7 MED7 UBE2C NSUN7 UBE2L3 TEFM MCTS1 RANBP3 MRPL48 KRTAP19-6 GEMIN7 SBNO1 SUZ12 VPS35 GNA12 SRSF6 CLSPN TAPT1 SMARCB1 BUD13 NDUFA11 NOC3L SNAPIN
LAMTOR1 CNOT7 UQCR10 EXOC5 CCDC144NL GTF2IRD2B RIMBP3B ZNHIT6 MBTPS2 KDM8 CENPI COPS3 SUGP1 FLCN ANKRD52 PPP1CA TAF1D NDUFA3 SINHCAF DDX11 SKA3 NDUFB8 SURF4 SUGT1 MRPS11
DDX28 AP2S1 MRPS17 EEF1B2 ERCC2 COQ2 VCL NDUFA6 CAPZB KAT5 NOL12 UFSP2 H2BC6 POC1B UBR5 MRPS16 MRPL18 BTAF1 ITM2B NDUFS5 PPP4C ALOX5 CPSF4 METTL1 RGPD2
MED8 NDUFAF3 FKBP1A MIPEP DRD5 SEC63 RIC1 TNPO1 MRPS12 DHX33 COX11 NOP53 MRPL20 GLE1 CEP85 TRIM73 MRGPRX3 EIF4ENIF1 OCM2 RFT1 TUBB2B SCAF11 ESF1 COX10 RBM10
SMIM7 CLASRP FAAP20 VPS33A PRR13 SRSF10 MTFMT LCE3D PRAMEF5 MRPS28 MRPL27 CROCC ERLIN2 CASC3 MRPL50 CENPA DNMT1 COX6B1 PIN4 CUL2 SPECC1L RPL26L1 RPAIN MRPL35 FAM120A2P
PNISR PSG5 COXFA4 NDUFA10 BRD4 RRP12 MRPS34 LGALS9C TTF1 COG3 YWHAZ SVBP TAF13 CLEC18C MRPS33 XRCC3 HPR MYBL2 MTRF1L ARFRP1 KRT8 DENR KCNJ3 PEAR1 TCERG1
YPEL5 SCGB1C1 FBLIM1 PPIE RRP36 MLX CMC2 H4C16 MRPS27 ATAD2 ZNF705G GOLT1B NFYC RPL36AL AADAT DDX52 PLAGL2 DDX55 ARHGEF5 POT1 IFITM3 PIGS MAGEA2 IDI1 SMARCD2
NOP2 HAUS8 SUDS3 PPP1R26 KRTAP5-8 RILP RAB28 MRPL49 PPP1R10 GTF3C4 NCAPH2 DET1 LYZL2 HEPN1 NDUFS3 PRDX4 ATP5MGL SSBP1 ZNF143 IFNL2 DHRS12 SLC25A5 TEAD3 PRKRIP1 METAP2
GTF2IRD2 DNLZ MESD TCP11X2 AP2B1 TLN1 CDCA3 SIX1 LY75-CD302 KRT81 PAPOLA SMC5 SDHAF2 YAP1 PTMS HLA-B TCEAL3 RMI1 ENPP3 EIF5B NFKB1 IK HPCAL1 ADAT3 TSEN34
VPS37A WAPL USP7 NDUFAF4 AASDHPPT MRPS25 SLC3A2 ALDH9A1 VPS41 CHMP3 SEM1 NDUFB11 HRK TAF6 FBXO9 KRT83 ANXA8L1 COX7C KRTAP5-1 SMURF2 MRPL38 PRR7 HMGCLL1 PQBP1 RPL10
ZNF486 CDCA5 KLRC4 EXOC2 AHCTF1 RARS2 KRAS FECH EXT1 ARHGAP11A CNTNAP3B IBA57 SANBR CDIPT CARM1 VPS52 RPL39L ZNF98 MYO1A KIF18B SLC16A11 ZBTB17 SDHC GTF3C2 RBM27
TIMM8A KRTAP4-6 GTF2H2C NR0B2 SSX2 TUBG2 GET4 RHOG CHCHD3 ALAS2 ITGB3 H2AC6 ICE2 CEP290 H2AB1 EEF1AKMT2 NUMA1 CITED2 H2AB3 EXOC1 UQCRQ ZNF850 RAB1A FGFR1OP2 LHX5
ZNHIT3 MYL12A HSF2 TARS2 CNOT9 MCMBP NUP98 ZNF730 C17orf75 BRPF3 EFNA3 TSFM FDXR CIRSR THAP1 MIS18A CHD1 AK4 NT5DC1 USP17L10 ARHGAP11B CCDC86 MRPL23 LACTB INPP5F
CMTR1 MYO15A CACNG6 YKT6 OSTC AKR1B15 PDPR KERA SMPD4 ACLY MTO1 XCL1 RNF103-CHMP3 MCIDAS MEIS3 LEO1 MRPL39 UBE2G2 PCDHGA1 GNB2 KRTAP21-2 INO80B ZRANB2 SCAF1 URM1
DHFR PAPSS1 NUTM2F TOMM70 H2AC12 PIK3CA HUWE1 LIAS LCN9 DNAJB6 HNRNPA1L2 YPEL1 SMG6 WNT6 NECTIN4 CADM4 AZI2 COG1 SLC25A38 DMAC1 DPAGT1 SKP2 TENT4A ULBP2 CIT
ICE1 APTX APMAP DSCR4 PRDX3 MPP3 YWHAE BNC1 HSPB7 CDRT15 MRPL24 NGRN ZFAT CENPU MRPS18C KRTAP12-4 SPRR1B PSG2 ZNF404 USP36 DPM3 ALG10 HAP1 NR2C2AP ZNF532
MRPL9 HMGB3 IGDCC4 SDHD FIBCD1 ST14 NUDT16L1 RNASEK PIK3C3 H2BC26 HEATR5B BRD2 ZNF823 POTED CD276 NUDT17 NCAPG2 PA2G4

Screen: Cell-essential genes in SW1088
Genes with a Scaled Bayesian Factor (BF) greater than 0 were identified as fitness genes (hits) for this cell line in this CRISPR screen. The modified BAGEL analysis computed gene-level BFs by the sgRNAs by averaging them instead of summing them. A 5% FDR threshold was used.
Cells: SW1088 (Cancer Cell Line)
Setup: Timecourse, 14 Days
Phenotype: cell proliferation
